Gene set: L-Thyroxine (sodium salt pentahydrate)_NCI-H661
Species: Homo sapiens
Database: Harmonizome dataset Tahoe Therapeutics Tahoe 100M Perturbation Atlas
Description: L-Thyroxine (sodium salt pentahydrate) perturbation in NCI-H661 cell line (Tahoe Therapeutics)
Set type: drug perturbation
Association: gene-drug perturbation associations by differential expression of gene following drug perturbation
Measurement: gene expression by RNA-seq

Increased expression (100):
- COL11A1 (collagen type XI alpha 1 chain)
- HSP90B1 (heat shock protein 90 beta family member 1)
- PHIP (PHIP subunit of CUL4-Ring ligase complex)
- PCLO (piccolo presynaptic cytomatrix protein)
- RPS6 (ribosomal protein S6)
- NTM (neurotrimin)
- GAPDH (glyceraldehyde-3-phosphate dehydrogenase)
- CALR (calreticulin)
- PTMA (prothymosin alpha)
- CTNNA2 (catenin alpha 2)
- RPS8 (ribosomal protein S8)
- RPS16 (ribosomal protein S16)
- MDK (midkine)
- UACA (uveal autoantigen with coiled-coil domains and ankyrin repeats)
- SLC2A3 (solute carrier family 2 member 3)
- RPL23 (ribosomal protein L23)
- APLP2 (amyloid beta precursor like protein 2)
- PARD3B (par-3 family cell polarity regulator beta)
- DSCAM (DS cell adhesion molecule)
- POTEF (POTE ankyrin domain family member F)
- NIPBL (NIPBL cohesin loading factor)
- ERO1A (endoplasmic reticulum oxidoreductase 1 alpha)
- MED13L (mediator complex subunit 13L)
- EEF2 (eukaryotic translation elongation factor 2)
- FNDC3B (fibronectin type III domain containing 3B)
- WSB1 (WD repeat and SOCS box containing 1)
- PDIA6 (protein disulfide isomerase family A member 6)
- PCDH9 (protocadherin 9)
- DDIT4 (DNA damage inducible transcript 4)
- GOLIM4 (golgi integral membrane protein 4)
- IRF2BP2 (interferon regulatory factor 2 binding protein 2)
- B2M (beta-2-microglobulin)
- RPS12 (ribosomal protein S12)
- RPS2 (ribosomal protein S2)
- NUCKS1 (nuclear casein kinase and cyclin dependent kinase substrate 1)
- XPO1 (exportin 1)
- KDM3A (lysine demethylase 3A)
- SFRP4 (secreted frizzled related protein 4)
- ACSL3 (acyl-CoA synthetase long chain family member 3)
- TSC22D2 (TSC22 domain family member 2)
- ROBO2 (roundabout guidance receptor 2)
- PDIA3 (protein disulfide isomerase family A member 3)
- ELF2 (E74 like ETS transcription factor 2)
- RPL5 (ribosomal protein L5)
- ID1 (inhibitor of DNA binding 1)
- FOXG1 (forkhead box G1)
- SETD5 (SET domain containing 5)
- CNRIP1 (cannabinoid receptor interacting protein 1)
- RAD51B (RAD51 paralog B)
- PCBP2 (poly(rC) binding protein 2)
- SF3B1 (splicing factor 3b subunit 1)
- ARID2 (AT-rich interaction domain 2)
- ZFP36L1 (ZFP36 like 1 zinc finger CCCH-type)
- HSP90AA1 (heat shock protein 90 alpha family class A member 1)
- RPL19 (ribosomal protein L19)
- MACF1 (microtubule actin crosslinking factor 1)
- ZCCHC7 (zinc finger CCHC-type containing 7)
- LDHA (lactate dehydrogenase A)
- USP9X (ubiquitin specific peptidase 9 X-linked)
- UBE2K (ubiquitin conjugating enzyme E2 K)
- HCN1 (hyperpolarization activated cyclic nucleotide gated potassium channel 1)
- MARCKS (myristoylated alanine rich protein kinase C substrate)
- PGAP1 (post-GPI attachment to proteins inositol deacylase 1)
- HNRNPC (heterogeneous nuclear ribonucleoprotein C)
- RPLP1 (ribosomal protein lateral stalk subunit P1)
- PPIG (peptidylprolyl isomerase G)
- RPS27 (ribosomal protein S27)
- NFKBIA (NFKB inhibitor alpha)
- MEF2A (myocyte enhancer factor 2A)
- SLC38A1 (solute carrier family 38 member 1)
- RPL3 (ribosomal protein L3)
- P4HA1 (prolyl 4-hydroxylase subunit alpha 1)
- STAG2 (STAG2 cohesin complex component)
- HNRNPA1 (heterogeneous nuclear ribonucleoprotein A1)
- HMCN1 (hemicentin 1)
- RAPGEF2 (Rap guanine nucleotide exchange factor 2)
- ENO1 (enolase 1)
- TLN1 (talin 1)
- PSMA7 (proteasome 20S subunit alpha 7)
- NACA (nascent polypeptide associated complex subunit alpha)
- WNK1 (WNK lysine deficient protein kinase 1)
- GALNTL6 (polypeptide N-acetylgalactosaminyltransferase like 6)
- SREBF2 (sterol regulatory element binding transcription factor 2)
- CBX3 (chromobox 3)
- SNX3 (sorting nexin 3)
- GPBP1 (GC-rich promoter binding protein 1)
- EEF1A1 (eukaryotic translation elongation factor 1 alpha 1)
- SNX6 (sorting nexin 6)
- RICTOR (RPTOR independent companion of MTOR complex 2)
- KMT2E (lysine methyltransferase 2E (inactive))
- RPS3 (ribosomal protein S3)
- PRKDC (protein kinase, DNA-activated, catalytic subunit)
- TAF15 (TATA-box binding protein associated factor 15)
- SFTPA2 (surfactant protein A2)
- SCD (stearoyl-CoA desaturase)
- PRRC2C (proline rich coiled-coil 2C)
- REST (RE1 silencing transcription factor)
- USP34 (ubiquitin specific peptidase 34)
- PPP4R1 (protein phosphatase 4 regulatory subunit 1)
- RPLP2 (ribosomal protein lateral stalk subunit P2)

Decreased expression (100):
- FOXP2 (forkhead box P2)
- BACH2 (BACH transcriptional regulator 2)
- ADGRL2 (adhesion G protein-coupled receptor L2)
- GPC3 (glypican 3)
- TENM3 (teneurin transmembrane protein 3)
- TRPS1 (transcriptional repressor GATA binding 1)
- ZNF292 (zinc finger protein 292)
- DST (dystonin)
- RBMS3 (RNA binding motif single stranded interacting protein 3)
- ARL6IP1 (ARL6 interacting reticulophagy regulator 1)
- ADAM9 (ADAM metallopeptidase domain 9)
- CENPE (centromere protein E)
- FIGN (fidgetin, microtubule severing factor)
- PABPC1 (poly(A) binding protein cytoplasmic 1)
- COL5A2 (collagen type V alpha 2 chain)
- PDGFC (platelet derived growth factor C)
- GNB1 (G protein subunit beta 1)
- ERBB4 (erb-b2 receptor tyrosine kinase 4)
- VAPA (VAMP associated protein A)
- SMYD3 (SET and MYND domain containing 3)
- ZFPM2 (zinc finger protein, FOG family member 2)
- SEMA3C (semaphorin 3C)
- TRIO (trio Rho guanine nucleotide exchange factor)
- IGF1R (insulin like growth factor 1 receptor)
- NCAM2 (neural cell adhesion molecule 2)
- THBS1 (thrombospondin 1)
- WDR43 (WD repeat domain 43)
- HSPA5 (heat shock protein family A (Hsp70) member 5)
- TAS2R14 (taste 2 receptor member 14)
- YES1 (YES proto-oncogene 1, Src family tyrosine kinase)
- DDX5 (DEAD-box helicase 5)
- GULP1 (GULP PTB domain containing engulfment adaptor 1)
- HMGA2 (high mobility group AT-hook 2)
- ZFAND3 (zinc finger AN1-type containing 3)
- ECT2 (epithelial cell transforming 2)
- CDH6 (cadherin 6)
- DPYD (dihydropyrimidine dehydrogenase)
- BRAF (B-Raf proto-oncogene, serine/threonine kinase)
- ANKRD50 (ankyrin repeat domain 50)
- ABL2 (ABL proto-oncogene 2, non-receptor tyrosine kinase)
- PTK2 (protein tyrosine kinase 2)
- DMD (dystrophin)
- USP3 (ubiquitin specific peptidase 3)
- PLEKHG1 (pleckstrin homology and RhoGEF domain containing G1)
- RALY (RALY heterogeneous nuclear ribonucleoprotein)
- AHNAK (AHNAK nucleoprotein)
- ZNF385D (zinc finger protein 385D)
- AK1 (adenylate kinase 1)
- ANKRD28 (ankyrin repeat domain 28)
- EIF3H (eukaryotic translation initiation factor 3 subunit H)
- SMURF1 (SMAD specific E3 ubiquitin protein ligase 1)
- PEG10 (paternally expressed 10)
- CDC50A (cell division cycle 50 P4-ATPase accessory subunit A)
- SH3RF2 (SH3 domain containing ring finger 2)
- MAN1A2 (mannosidase alpha class 1A member 2)
- H1-0 (H1.0 linker histone)
- NFE2L2 (NFE2 like bZIP transcription factor 2)
- TXNRD1 (thioredoxin reductase 1)
- PDE4D (phosphodiesterase 4D)
- IMMP2L (inner mitochondrial membrane peptidase subunit 2)
- EP300 (EP300 lysine acetyltransferase)
- RAD21 (RAD21 cohesin complex component)
- RAB2A (RAB2A, member RAS oncogene family)
- ANKRD33B (ankyrin repeat domain 33B)
- SYNCRIP (synaptotagmin binding cytoplasmic RNA interacting protein)
- SIK3 (SIK family kinase 3)
- DDAH1 (dimethylarginine dimethylaminohydrolase 1)
- USP25 (ubiquitin specific peptidase 25)
- WASHC4 (WASH complex subunit 4)
- MCTP1 (multiple C2 and transmembrane domain containing 1)
- SLC16A1 (solute carrier family 16 member 1)
- PRELID2 (PRELI domain containing 2)
- FUBP1 (far upstream element binding protein 1)
- METAP2 (methionyl aminopeptidase 2)
- VCL (vinculin)
- SPRED2 (sprouty related EVH1 domain containing 2)
- SMURF2 (SMAD specific E3 ubiquitin protein ligase 2)
- NEK7 (NIMA related kinase 7)
- FOXJ3 (forkhead box J3)
- NUP98 (nucleoporin 98 and 96 precursor)
- XPO5 (exportin 5)
- CAMKMT (calmodulin-lysine N-methyltransferase)
- RAB7A (RAB7A, member RAS oncogene family)
- ZEB2 (zinc finger E-box binding homeobox 2)
- ACTN4 (actinin alpha 4)
- TEAD1 (TEA domain transcription factor 1)
- CUL3 (cullin 3)
- ACTG1 (actin gamma 1)
- HS3ST5 (heparan sulfate-glucosamine 3-sulfotransferase 5)
- PHF3 (PHD finger protein 3)
- SYT1 (synaptotagmin 1)
- CXADR (CXADR cell adhesion molecule)
- WDR70 (WD repeat domain 70)
- PROS1 (protein S)
- G2E3 (G2/M-phase specific E3 ubiquitin protein ligase)
- PTPN14 (protein tyrosine phosphatase non-receptor type 14)
- NUSAP1 (nucleolar and spindle associated protein 1)
- HDAC8 (histone deacetylase 8)
- HSP90AB1 (heat shock protein 90 alpha family class B member 1)
- WASHC5 (WASH complex subunit 5)
